Organism: Homo sapiens
Source: Enrichr library LINCS L1000 Chem Pert
Set type: genes differentially expressed after treatment with a drug or compound
Resource: https://clue.io/

Up-regulated or higher (94):
ABCG1 ACTA2 AGR2 AMIGO2 ANXA1 ANXA4 ATP9A ATXN1 AVPI1 BASP1 BCL2L1 BTG1 CBLB CCNG2 CD44 CD55 CDK7 CDKN1B CDKN1C CEACAM6 CIRBP COLEC12 CST1 CYTH1 DAPK1
DDB2 DEPP1 DEPTOR DSG2 EIF2S3 EIF3D EIF4B FNBP1 FOXO3 GALNT7 GLRX GPR37 H2AC6 H2BC5 HBP1 IFITM1 IGBP1 IRS1 KDM3A KLHDC2 KRT18 KRT19 LGALS1 LGALS3 LGALS8
MAFF MBNL2 MEIS1 MGLL MLPH MVP MXI1 MYRF N4BP2L1 NBR1 NFE2L1 NIBAN1 NOP53 OPTN P2RX4 PALLD PAPSS2 PDGFC PHF11 RAB11FIP1 RAP1GAP RGS10 RHOBTB1 RIOK3 RND3
RPL36 RRAS2 S100P SAT1 SMAD3 SNAP25 SRGN SWAP70 TFDP2 TIMP2 TNIP1 TOM1L1 TSPAN4 VIM VNN1 WDR45 ZBTB20 ZFAND5 ZNF451

Down-regulated or lower (107):
- ABAT (4-aminobutyrate aminotransferase)
- ABCD3 (ATP binding cassette subfamily D member 3)
- ALDH2 (aldehyde dehydrogenase 2 family member)
- ALDOC (aldolase, fructose-bisphosphate C)
- ARG2 (arginase 2)
- ATP6V0E2 (ATPase H+ transporting V0 subunit e2)
- AURKA (aurora kinase A)
- BIRC5 (baculoviral IAP repeat containing 5)
- BUB1 (BUB1 mitotic checkpoint serine/threonine kinase)
- C3 (complement C3)
- CALCA (calcitonin related polypeptide alpha)
- CCNA2 (cyclin A2)
- CCND2 (cyclin D2)
- CCR2 (C-C motif chemokine receptor 2)
- CDC20 (cell division cycle 20)
- CDC25A (cell division cycle 25A)
- CDC42 (cell division cycle 42)
- CDC7 (cell division cycle 7)
- CDK1 (cyclin dependent kinase 1)
- CDKN3 (cyclin dependent kinase inhibitor 3)
- CENPA (centromere protein A)
- CEP55 (centrosomal protein 55)
- CHEK2 (checkpoint kinase 2)
- CIAPIN1 (cytokine induced apoptosis inhibitor 1)
- CKS1B (CDC28 protein kinase regulatory subunit 1B)
- CKS2 (CDC28 protein kinase regulatory subunit 2)
- CLU (clusterin)
- CTPS1 (CTP synthase 1)
- CYP1B1 (cytochrome P450 family 1 subfamily B member 1)
- DCXR (dicarbonyl and L-xylulose reductase)
- DEF8 (differentially expressed in FDCP 8 homolog)
- DHCR24 (24-dehydrocholesterol reductase)
- DHCR7 (7-dehydrocholesterol reductase)
- DHRS2 (dehydrogenase/reductase 2)
- EBP (EBP cholestenol delta-isomerase)
- EZH2 (enhancer of zeste 2 polycomb repressive complex 2 subunit)
- FASN (fatty acid synthase)
- FOXM1 (forkhead box M1)
- GINS2 (GINS complex subunit 2)
- GPM6B (glycoprotein M6B)
- HBB (hemoglobin subunit beta)
- HIGD1A (HIG1 hypoxia inducible domain family member 1A)
- HMGCS1 (3-hydroxy-3-methylglutaryl-CoA synthase 1)
- HNRNPAB (heterogeneous nuclear ribonucleoprotein A/B)
- HSPA1A (heat shock protein family A (Hsp70) member 1A)
- HSPH1 (heat shock protein family H (Hsp110) member 1)
- ICMT (isoprenylcysteine carboxyl methyltransferase)
- ID1 (inhibitor of DNA binding 1)
- IL1R2 (interleukin 1 receptor type 2)
- KPNA2 (karyopherin subunit alpha 2)
- KRT14 (keratin 14)
- KRT5 (keratin 5)
- KRT6A (keratin 6A)
- KRT6B (keratin 6B)
- LBR (lamin B receptor)
- LPL (lipoprotein lipase)
- LRIG1 (leucine rich repeats and immunoglobulin like domains 1)
- LTB (lymphotoxin beta)
- LTF (lactotransferrin)
- MALT1 (MALT1 paracaspase)
- MAMLD1 (mastermind like domain containing 1)
- MAPKAPK5 (MAPK activated protein kinase 5)
- MELK (maternal embryonic leucine zipper kinase)
- MLEC (malectin)
- MYBL2 (MYB proto-oncogene like 2)
- MYCBP (MYC binding protein)
- MYCL (MYCL proto-oncogene, bHLH transcription factor)
- NEK2 (NIMA related kinase 2)
- NPY1R (neuropeptide Y receptor Y1)
- PBK (PDZ binding kinase)
- PBX3 (PBX homeobox 3)
- PCDH9 (protocadherin 9)
- PDIA4 (protein disulfide isomerase family A member 4)
- PGRMC1 (progesterone receptor membrane component 1)
- PHGDH (phosphoglycerate dehydrogenase)
- PI3 (peptidase inhibitor 3)
- PLAAT1 (phospholipase A and acyltransferase 1)
- PPIC (peptidylprolyl isomerase C)
- RAB5IF (RAB5 interacting factor)
- RARRES1 (retinoic acid receptor responder 1)
- RDH11 (retinol dehydrogenase 11)
- RET (ret proto-oncogene)
- RRM2 (ribonucleotide reductase regulatory subunit M2)
- RTN1 (reticulon 1)
- S100A2 (S100 calcium binding protein A2)
- S100A7 (S100 calcium binding protein A7)
- S100A9 (S100 calcium binding protein A9)
- SCD (stearoyl-CoA desaturase)
- SDF2L1 (stromal cell derived factor 2 like 1)
- SERPINA1 (serpin family A member 1)
- SERPINB3 (serpin family B member 3)
- SLC35B1 (solute carrier family 35 member B1)
- SLC35F2 (solute carrier family 35 member F2)
- SMC4 (structural maintenance of chromosomes 4)
- SPC25 (SPC25 component of NDC80 kinetochore complex)
- SPRR1A (small proline rich protein 1A)
- SUB1 (SUB1 regulator of transcription)
- TACC3 (transforming acidic coiled-coil containing protein 3)
- TCL1A (TCL1 family AKT coactivator A)
- TMEM97 (transmembrane protein 97)
- TMX2 (thioredoxin related transmembrane protein 2)
- TRIP13 (thyroid hormone receptor interactor 13)
- TSPYL5 (TSPY like 5)
- TUBA4A (tubulin alpha 4a)
- TUBG1 (tubulin gamma 1)
- UBE2S (ubiquitin conjugating enzyme E2 S)
- ZWINT (ZW10 interacting kinetochore protein)

Gene list: LJP006 SKBR3 24H-WYE-125132-0.37
